# MAP3K14 knockdown 96h HA1E

Organism: Homo sapiens
Source: Enrichr library L1000 Kinase and GPCR Perturbations
Set type: genes differentially expressed after knockdown, knockout, mutation or overexpression of the named gene
Resource: https://clue.io/

Up-regulated or higher (300):
GJC2, OMG, MAML3, GRTP1, GRIN2C, ADAMTSL2, WSCD2, PTPN22, TIMM8A, DHRS12, RAVER2, SLC48A1, LCAT, SLC7A4, LOC100131532, FLJ11292, RNF17, KEAP1, CDK5R1, LOC647070, ASMTL-AS1, GUCY2F, IFNA10, TBXA2R, RAE1,
ZNF550, HRH4, THAP9, VAC14, BTNL2, NRIP2, AVP, ADAM30, DSCR4, WIF1, GRK1, CFAP74, ZNF3, GPER1, TBX1, DUSP7, FCGR1A, NIPSNAP3B, CASP10, CCT8L2, DDR1-DT, GHSR, DAPK2, ZNF274, SLC22A13,
DNAH3, RBM48, EXOC6B, ASCL3, MYH15, GAS8-AS1, LRRC3, KCNJ5, EPHA5, CABP5, PTAFR, CRYBB3, ZNF696, CPLANE2, SEC14L4, IFNA21, OXCT2, DHX8, ZFP64, PTPRJ, ZFR2, BTN2A3P, KCNC2, IL21, RIF1,
ALK, LENEP, ITSN2, PGP, HTR1A, SEC24B, LONRF3, KCNH4, SCAND2P, DNAH17, CSTF1, C5, CHRNE, VEZT, SH2D3A, MAST1, ARL4D, H3C6, ZNF764, KNL1, CCDC177, CFAP70, PLLP, PLEKHH3, GON4L,
CCDC33, ECE2, HTR2A, RAPGEF3, BCL2, LINC00474, NYX, RLBP1, OR7C2, TCL6, TBC1D31, SSX7, ERN1, CPNE6, AP5Z1, GPR135, AVPR1A, PAX1, DCAF4, TAS2R8, ALX4, HTR4, SARDH, TRIM45, TF,
TNR, CSNK1G1, ZFTRAF1, DNASE2B, APOL5, SYT12, GPATCH4, DYM, GLI2, NCR2, OSBPL7, GPR157, IL1RAPL1, AVPR2, MTHFSD, TRAF2, RFXANK, TRBC2, TSKS, FASTKD4, SLC6A5, TNNI3K, RASAL2, NPHP1, LOC100130741,
LOC100128640, SPIN2A, WNT3, PROP1, FAM204A, DOT1L, C5AR2, CROCCP3, CNNM2, NEUROG3, PRPS1L1, FAM186A, OR2B6, KCND1, GABRR2, GNAT1, ACKR5, CEP41, ADAMTS6, SPOUT1, RBPJL, DRD4, SAA3P, NMT1, NOS1AP,
MCF2, JAK3, HCG4B, SNCB, EXTL1, PRRG2, IL23A, ATPAF2, KIAA1614, NBR2, SPIDR, CACNA1G, CCNT2, LRRC37BP1, CYLC1, PHF14, SH3TC2, NEU2, TTC22, RIMS2, F2RL3, BMP8B, LINC01565, LAMA3, HS3ST3B1,
TRPV5, NDUFAF7, XCR1, LOC441601, OR1D2, PVT1, SMG6, OR7A17, IQSEC2, ATRNL1, BTRC, ATF5, ZBTB14, ULK4, NF1, LINC03124, SPN, ARFGEF2, PTGS2, MC3R, ART1, USP22, TIAL1, URB1, OPCML,
PRKAR1B, OMP, ZNF154, ZC3H7B, RASGRF1, OR7C1, PDE4A, TMEM156, PPFIA3, ATXN3L, PIK3R5, ELK4, BAZ2B, GPR132, TK2, EPOR, TAS2R13, WNT1, KRT36, SNX1, KCNH1, VPS50, IFNA4, SLC49A3, CCZ1,
CADPS, PFKFB2, RAP1GAP, GRAP, P2RX2, FAM66D, IFNW1, SZT2, KCNJ9, FNDC11, GPSM3, RAI1, IFNA7, CHST10, KRT84, RNASEL, BMP7, PAX4, OPRD1, NXPE3, NUDT7, NRL, DOCK6, FAAP24, CRHR2,
TAF1A, RPS28, DAGLA, BLZF1, KCNC4, CTAGE1, SEMA7A, LOC100130331, IKBKE, MRM1, EDA, SLC4A5, H3C12, SLC6A2, MAPK4, GRM5, MMP27, SPTLC3, TMEM151B, PGK2, H4C1, ZKSCAN4, EMX1, KIFC3, PARP3

Down-regulated or lower (300):
BTBD7, LINC01558, CNN3, ASB7, CYP20A1, CACNB1, RPS14, PRDM5, HOXA6, TRPC3, RS1, NUP205, BMP3, PSMD1, COL4A3, CCNA2, FSTL4, TUBB6, TRIM3, CASC3, COL4A1, CCNK, TAB1, SRR, HOXA4,
OCRL, CDKN2B, PARP2, ERG28, ACLY, PNLIPRP2, CIITA, HOXB9, MTMR3, CGGBP1, PHF8, RBMY2FP, ERBB3, P2RX3, ADAM3A, ZNF839, BABAM2, TAGLN, RHEB, KCNQ3, SPTLC2, DALRD3, FGF23, PHLPP2, FGF6,
ALG6, DYRK1A, CRYZL1, MAPK1, TPM1, TTC21B, ARMCX4, EFNA5, SLC35A1, MVK, PDZD7, RFX2, LOC100287483, TLL1, CLCC1, UCP3, BAHD1, RRP1B, LIMD1, PCDHB17P, GTF3C2, ADRB1, MCPH1, TEX13A, YY2,
PRMT2, HOXB8, PAK4, NDUFAF5, ORC3, CASP2, NAGA, CDC23, TP53I11, CCDC134, HCRTR1, C1orf159, CACNA1H, CEP43, CASR, PRSS23, SYDE1, L2HGDH, SSX2IP, OTOF, ULBP1, AMOT, MKRN2, POLDIP3, ZNF639,
PRKN, ATXN3, ICMT, CDC25C, ADSL, PLK4, CRACDL, BLVRA, NFIL3, CTRC, RCOR1, BFSP2, GNRH1, KATNA1, FBXO21, OGG1, SREBF2, IBTK, TEX13B, SYT5, ONECUT2, EPB41L4A, NUP133, HDAC3, CALU,
ZNF471, GP6, TMPO, FAM149B1, PPP3CB, ELP6, GPR32, PTPN21, MTSS2, CLINT1, PARP1, MAP3K13, GTSE1, HCN4, LDAH, PRKAA2, PDS5A, ADGB, BCKDHB, CCDC6, AGPAT1, IFT56, GNAQ, ATP2B3, MAP4,
DONSON, WDR76, ASH1L, EFCAB11, PYGL, GSK3A, SNRNP27, ZCCHC4, EPCIP, FOXO3, HNRNPUL2, BBS7, PNPLA2, RPSA, ZC3H14, COL4A4, CCN1, SEMA3D, GRIN2B, CTNNA1, MON2, IRS4, CRISP1, HOXA2, LSS,
PDLIM7, PRKAG2, CAMKK2, PITX3, OPA1, PSIP1, SUV39H2, DNAJC9, RGS11, ZNF549, AUNIP, VRK1, POFUT2, LRCH4, SMARCC1, NMT2, E2F8, INO80D, MBL1P, H2BC15, IFT54, RND3, VWA7, HEXA-AS1, PLCH1,
VIPAS39, RBBP9, POM121L2, GIPR, AKAP5, ABCB11, RPL30, PPP2R5D, RAB4B, CSRP1, STK17B, YY1, DNAJC16, AXIN1, EMC1, PPARA, DROSHA, CPS1-IT1, SETD3, PAPOLA, KMT2D, RPS12, PANK3, GJA8, ONECUT1,
TCP11L1, DZIP3, ATP6V0A2, RORB, CDY1, RABL3, CYP2U1, OCM2, PTMS, PUF60, RPL10, NUP153, RPS6, JMJD6, DNAJB5, RPGRIP1L, PAICS, HTR1D, NOL12, CNGB3, RRP8, CCAR2, GEMIN7, LRAT, GRK6,
MED25, CHRNA6, ABI2, HSPA8, DPH5, HABP4, ABCC8, MIIP, RPS27, ZFY, EGLN1, MUS81, TMEM120B, PDE10A, ZIC4, DNAJC28, ARPP19, ZNF197, CCNB2, ZNF484, AZGP1P1, HDAC6, DRP2, HPRT1, CALM1,
ADRA1D, CYP3A4, KSR1, PRLR, PBOV1, NOP14-AS1, CEMP1, GNB1, CINP, TUB, PREP, PRODH2, FSTL1, ITPK1, PCYT1B, KLF8, KLF12, C3orf36, MID1, EXD2, TTK, NPPB, ZNF460, TEF, TRBV10-2
